# TMEM88

Organism: Homo sapiens
Source: CM4AI KOLF21J CRISPRi Gene Perturbation Atlas, Harmonizome

Up-regulated genes (163):
KIF21A, PHYHIPL, ARL5C, MYEOV, G2E3, CHRM4, C18orf63, ZMPSTE24, CERS2, SPMAP1, NUDT14, ZNF646, TPBGL, ARHGAP33, OLIG1, PADI3, AWAT1, RNF17, GDA, UROC1, LAIR1, TMIGD1, RSPO1, TDO2, TXNDC15,
WDR35, MAP1A, XKR3, C11orf87, LOC107986837, CWH43, DMWD, IGSF5, CDK20, FAM110C, COPZ2, SFR1, ERICH6B, PGR, PAGE2B, PDE6C, GP2, SLC6A19, SLC9C2, MS4A4E, TMPRSS11A, TGM6, NCBP2L, SH3BP4, CCAR2,
CASP4, ALB, FAM177B, NR2E3, NXPE4, SLC38A1, MTNR1B, SCNN1B, AIRE, GTF2IRD2B, GPRASP3, NXPE1, PDCD1LG2, OASL, EGFL8, ABCC11, MFAP5, LST1, OR2T8, SH3TC1, DNPEP, CARD9, SDHD, ATOH1, RORB,
NUP54, PTPRH, KRT8, OSBPL7, KLHL35, WSCD1, CXCR4, CST1, NKX6-1, KATNBL1, STYK1, ROBO2, EPHB4, SERPINF1, GPR26, EPGN, PENK, FAM81B, LRRK2, ANKRD62, CD79A, NOX1, GPR55, ADAM2, PNMA6F,
SPMIP3, CCDC47, CD274, ACER1, MAS1, CD28, PCDHGC5, HTR1B, FGD5, LRG1, TRAF7, EXTL1, PRR18, TBC1D10C, NFILZ, POMZP3, GABRD, SPEF1, CYB5A, GSC2, ECM1, NLRP3, CDKN2C, AMER2, EHBP1,
GATA5, ST6GALNAC1, KCNJ9, LAMP3, ARHGDIB, ODAPH, ZNF396, AGAP2, OPALIN, TEX48, BMP3, TKTL1, KRTAP13-4, H2BC3, MS4A13, ZNF593OS, MAB21L1, EBF2, TPTE, RTN4RL1, CASP2, ART1, DGKZ, TMOD4, NEB,
NLRP8, UGT2B4, DDOST, CAMK2A, TRPC7, FAM135B, FAM90A26, TTC16, TP63, SPDYC, ACSM1, ADAM18, CCDC22
